# Insoluble Proteins Decreased In Cerebellum Of 8 Wk R6/2 Mice Vs WT PMID29166617

Organism: Mus musculus
Source: Enrichr library HDSigDB Mouse 2021
Set type: gene signatures collected for Huntington's disease research
Resource: https://www.hdinhd.org/

Genes (64):
Pclo, Caskin1, Myh9, Ap3b2, Plp1, Spats2l, Inpp4a, Shank2, Dgkz, Syt7, Ccar1, Kcnma1, Prkce, Sptbn2, Ank1, Atp2b2, Myh11, Tsga10, Cacna1a, Arhgef33, Clint1, Shank1, Jph3, Trio, Mprip,
Rph3a, Eml1, Dbn1, Add1, Arhgap32, Plec, Iqsec1, Sorbs2, Atl2, Hacd2, Trappc8, Speg, Map7d1, Sptb, Tuba4a, Arhgap26, Plcb4, Cacna1b, Rps6ka5, Camsap2, Pitpnm1, Srcin1, Dnaja2, Inpp5j, Arhgap5,
Jph2, Tfip11, Smarca5, Spred1, Atp2a2, Grin1, Myh10, Itpka, Ranbp3, Bsn, Grid2ip, Jph4, Ntm, Il1rap

Study: PMID:29166617
